MAP3K7 knockout mouse GSE34417 sample 2057
Mus musculus, Enrichr library Gene Perturbations from GEO

Study: GSE34417
Set type: genes differentially expressed after knockdown, knockout, mutation or overexpression of the named gene
Resource: http://www.ncbi.nlm.nih.gov/geo/

Up-regulated or higher (335):
Atp10d, S100a8, Trem1, Gramd2b, Cd300lb, Ddit4, Ifitm1, Cd5l, Slc35f5, Clec10a, Flot1, Mrc1, Klk1b27, Orai1, Ccl6, Tiparp, Il18bp, C6, Lgmn, Plk3, Fam217b, Cebpb, Siglece, Bco2, Ifi204,
Sik1, C130050O18Rik, Trp53inp1, Ccl17, Trf, Nfil3, Matk, Ap1s2, Klra5, C1qa, Sla, Ascc1, Smpd2, Kif9, Slc75a1, Mertk, Slc15a3, Myd88, Prdm1, Nmb, Il18rap, Apaf1, Nnt, Wfdc18, Limk2,
Cdh17, Fbxl20, Pecam1, Lcn2, Cask, Nif3l1, Soat2, Pla2g12a, Cd209e, Gbp7, Dhrs3, Egln2, Ist1, Tfec, Cdk5rap1, Sesn1, Sertad3, Strip2, Ly6a, Rasa2, Sorl1, Ccl9, Il10, Ctsc, Ugt1a9,
Pex11a, Dnajc16, Eepd1, Sult1a1, Dr1, Cept1, Sirt3, Cfap126, D5Ertd700e, Fam43a, H60b, Ext1, Abca9, Phgdh, Gsr, Ppp1r21, Serinc3, Ctns, Ocstamp, BC051142, Eva1b, Notch1, Ctbs, Irak4, Gan,
Kbtbd11, Ypel3, Csad, Acot2, Cyp4f13, 1700071A11Rik, Hivep2, Ssh2, Flt1, Pdcd4, Usp3, Mgl2, Fcgr2b, Fcgr3, Zbtb20, Rab24, Matn3, Socs3, Lifr, Dclre1b, Zbtb16, LOC67527, Sqor, Apod, Tpgs1,
Id3, Cd163, Nlrx1, Npl, Nipa2, Igfbp6, Emilin2, Lratd2, Scel, Arhgef10, Hrh2, Slc37a4, Hdc, Cd14, Man2a1, Rnd3, Nqo2, Lyl1, Fgfr1, Slc28a2, Oas1c, Selenop, Ank, Pim3, Hilpda,
Ms4a6d, Il18, Sh3kbp1, Rcan1, D7Ertd413e, Mela, Rhoq, Ccdc32, Zdhhc23, Kcnmb4os2, 6030422H21Rik, Stard10, Galnt6, Arrdc4, Acaa2, C1qb, Myom1, Dnase2a, Mkrn1, Syt11, Plet1, Tox3, Deptor, Rnf149, Fads1,
Comt, Itgam, Cyp4f18, Rnf150, Fcgrt, Ube2h, Bcl2l11, Il13ra1, Ubxn8, Klhl6, Il15ra, Ddi2, Dock5, Adam9, Gpr171, Lpar1, Selenom, Pkig, Dram2, Tha1, Fosl2, Plce1, Irf6, Ugt1a6a, BC021614,
Foxred2, Ier5l, Arg1, Trim25, Cebpd, Ift74, Cyth3, Ptpn1, Mafb, Rptoros, Fcgr1, Zfp53, Gsg1, Usp22, Tspo, Gadd45a, Zfp715, Zcchc18, Ctse, Tnfrsf13b, Jdp2, Aldh1b1, Pfkfb4, Ccr5, Fcna,
Tsc22d3, Itga6, B4galt3, AU022434, Frat2, Tcp11l2, Adat2, Cdh1, Zfp281, S100a9, Cd33, Gda, E230029C05Rik, Slc43a2, Def6, Sell, Pard6a, Arf2, Sigirr, Slc12a9, Tbxas1, Oas2, Ggt5, Tent5a, Wdfy1,
B3galnt1, Cd38, Msrb1, Slc25a53, Ubp1, Ccnyl1, Camkk1, Mxd4, Mbd4, Barx2, Ccr1, Tgfbi, Tmem231, B230337E12Rik, Pgcka1, Fkbp5, C1qc, Gng2, Mgst1, Gm11772, Card6, Sidt2, Tpp1, Klf9, Mapk13,
Fbxo32, Acadvl, Hacd4, Mlxip, Adck1, Lamp2, AB124611, Fcgr4, Adcy7, Hadh, Rnf169, Emb, Klhl24, Gdap2, Tmem106a, Cdkn2d, Klf13, Bank1, Mmp12, Pilrb1, Mbnl2, Serpine2, Tcn2, Iqgap2, Acp5,
Lrg1, Ccnd2, Mmp8, Rnf103, Tspan4, Abhd4, Esr1, Gpr33, Fam234a, Itgae, Adamdec1, Ica1l, Arid5a, Pirb, Slc2a1, Cd209d, Slc27a2, Cysltr1, Rnf125, C79468, Ltc4s, Spon1, 2010320M18Rik, Ccnl2, Smim3,
Pla2g7, Tor2a, Rin3, Pink1, Igf1r, LOC102634034, Mt1, Dcxr, Clec4n, Fgl2

Down-regulated or lower (264):
1600029I14Rik, 2810025M15Rik, 2810427A07Rik, 4930523C07Rik, 5430437J10Rik, A330009N23Rik, Acot7, Adam11, Adam23, Adam8, Adcy6, Ahsp, AIM1, Ankrd33b, Ankrd55, Apol7a, Apol7c, Arhgap6, Arhgef39, Arpin, Asf1b, Asprv1, Ass1, Atad5, Bbip1,
BC035044, Bex6, Bmp2, C130098B18Rik, Ca9, Cacnb3, Cadm3, Calhm6, Carmil1, Carmil3, Ccl22, Ccl5, Ccnd1, Ccne2, Cd180, Cd207, Cd22, Cd40, Cd8a, Cdc42ep3, Cdc45, Cdc6, Cdca5, Cdca8, Cdk1,
Cdkn2a, Celf4, Cenpe, Chka, Col23a1, Coro2a, Creld2, Crip2, Csrp1, Ctla2b, Cxcl10, Cxcl9, Cyb5r1, Cyria, Dkk2, Dkk3, Dnajc22, Dnmt1, Dnph1, Dtx1, Dut, E2f2, Emp3, Eno3, Enoph1,
Epcam, Ercc6l, Erdr1x, Esam, Espl1, Etv3, Fabp5, Fam167a, Fam89a, Fbxo5, Fdft1, Fdps, Ffar4, Fignl1, Fxn, G530011O06Rik, Gale, Gas2l3, Gclc, Ggh, Gins1, Gm12159, Gm20559, Gm5547, Gmnn,
Gna15, Gngt2, Gp2, Gpm6b, Gpr34, Grap, Gt(ROSA)26Sor, Gtf2a1, Gypc, H2-Eb2, Haus8, Hba-a1, Hbb-b2, Hepacam2, Hk3, Hmgcs1, Hpgds, Hspa1b, Htra2, Icam1, Icos, Idi1, Il11ra1, Il12b, Il4i1,
Insm1, Kctd14, Klf2, Lad1, Lig1, Lima1, Lmo4, LOC73899, Lpar3, Lrp8, Lrr1, Lrrk2, Lta, Mab21l3, Map3k7, Marcksl1, Mcemp1, Mcm2, Mcm3, Mcm6, Mcm7, Melk, Mid1ip1, Mmp9, Mns1,
Mreg, Mrps27, Mrps6, Ms4a7, Mthfd2, Mtmr4, Mx1, Myo1e, Ncald, Ncf4, Nedd4, Nfkb2, Nuak1, Nudt17, Odc1, Orc6, Oxct1, Pakap, Pbk, Pclaf, Pcp4, Pde4dip, Pdgfb, Pdxp, Pepd,
Pfas, Plk4, Pold1, Pold2, Pole, Rpa2, Ppa1, Prc1, Prim1, Procr, Psmc3ip, Pxdc1, Rad51ap1, Rasa4, Rasal2, Relb, Rfc3, Rfc4, Rgl1, Rrm2, Rtl8a, Rtl8c, Scin, Sdf2l1, Sema4a,
Serpinb2, Serpinb6b, Serpinb9, Sgo2a, Spp1, Shcbp1, Ska2, Slc2a6, Slc46a3, Slco3a1, Slco5a1, Smc2, Smco4, Snhg26, Snx16, Spats2, Spc24, Spc25, Spdl1, Specc1, Spib, Sqle, Srm, St8sia6, Stap2,
Stard4, Stbd1, Sucnr1, Swap70, Syce2, Tamalin, Tbc1d4, Tcf7, Tes, Timeless, Tipin, Tk1, Tlr12, Tm4sf5, Tnf, Tnfrsf4, Tnip1, Tppp3, Traf1, Traf3, Treml4, Tssc4, Ttc27, Ttc39a, Ube2e2,
Ube2l6, Ube2t, Uhrf1, Ung, Usp18, Vasp, Vim, Vsig10, Vwf, Xcl1, Xcr1, Rad51, Zmiz2, Zmynd15
